levopropoxyphene
Homo sapiens, Harmonizome dataset LINCS L1000 CMAP Chemical Perturbation Consensus Signatures

Set type: small molecule perturbation
Association: gene-small molecule associations by differential expression of gene following small molecule perturbation
Measurement: gene expression by L1000 assay

Increased expression (11):
- NFKBIB (NFKB inhibitor beta)
- RBM34 (RNA binding motif protein 34)
- RPS4Y1 (ribosomal protein S4 Y-linked 1)
- CRK (CRK proto-oncogene, adaptor protein)
- OLFM1 (olfactomedin 1)
- RBKS (ribokinase)
- ECHDC3 (enoyl-CoA hydratase domain containing 3)
- ENPEP (glutamyl aminopeptidase)
- NR3C1 (nuclear receptor subfamily 3 group C member 1)
- ABHD6 (abhydrolase domain containing 6, acylglycerol lipase)
- CYP26B1 (cytochrome P450 family 26 subfamily B member 1)

Decreased expression (2):
- EPHB2 (EPH receptor B2)
- RUBCNL (rubicon like autophagy enhancer)
